Gene list: CPC004 A375 6H-BRD-A75409952 (wortmannin)-10.0
Species: Homo sapiens
Database: Enrichr library LINCS L1000 Chem Pert
Set type: genes differentially expressed after treatment with a drug or compound
Resource: https://clue.io/

Up-regulated or higher (88):
- ACAP1 (ArfGAP with coiled-coil, ankyrin repeat and PH domains 1)
- ACSBG1 (acyl-CoA synthetase bubblegum family member 1)
- AGO2 (argonaute RISC catalytic component 2)
- ANKMY1 (ankyrin repeat and MYND domain containing 1)
- APOBR (apolipoprotein B receptor)
- APPBP2 (amyloid beta precursor protein binding protein 2)
- ARF6 (ARF GTPase 6)
- ARHGAP19 (Rho GTPase activating protein 19)
- ARHGAP22 (Rho GTPase activating protein 22)
- ARHGAP32 (Rho GTPase activating protein 32)
- ARHGAP33 (Rho GTPase activating protein 33)
- ARHGEF15 (Rho guanine nucleotide exchange factor 15)
- ARID1A (AT-rich interaction domain 1A)
- ARID5B (AT-rich interaction domain 5B)
- ART1 (ADP-ribosyltransferase 1)
- ASIC2 (acid sensing ion channel subunit 2)
- ATG10 (autophagy related 10)
- ATP2C1 (ATPase secretory pathway Ca2+ transporting 1)
- BABAM2 (BRISC and BRCA1 A complex member 2)
- BBS4 (Bardet-Biedl syndrome 4)
- BCL10 (BCL10 immune signaling adaptor)
- BCL2L10 (BCL2 like 10)
- C2orf68 (chromosome 2 open reading frame 68)
- CA14 (carbonic anhydrase 14)
- CAPN10 (calpain 10)
- CASC3 (CASC3 exon junction complex subunit)
- CCND1 (cyclin D1)
- CCNH (cyclin H)
- CDC45 (cell division cycle 45)
- CEBPD (CCAAT enhancer binding protein delta)
- CEP72 (centrosomal protein 72)
- CFLAR (CASP8 and FADD like apoptosis regulator)
- CHRNA3 (cholinergic receptor nicotinic alpha 3 subunit)
- CHRNG (cholinergic receptor nicotinic gamma subunit)
- CHST2 (carbohydrate sulfotransferase 2)
- CLDN7 (claudin 7)
- CLEC4A (C-type lectin domain family 4 member A)
- CLEC7A (C-type lectin domain containing 7A)
- CNMD (chondromodulin)
- CRADD (CARD and death domain containing adaptor protein)
- CRH (corticotropin releasing hormone)
- CSTF2T (cleavage stimulation factor subunit 2 tau variant)
- CYP2A6 (cytochrome P450 family 2 subfamily A member 6)
- DERA (deoxyribose-phosphate aldolase)
- EDNRB (endothelin receptor type B)
- EIF5A (eukaryotic translation initiation factor 5A)
- ELOVL5 (ELOVL fatty acid elongase 5)
- EPHA3 (EPH receptor A3)
- ERLIN1 (ER lipid raft associated 1)
- FBXL6 (F-box and leucine rich repeat protein 6)
- FERMT2 (FERM domain containing kindlin 2)
- FOXG1 (forkhead box G1)
- GCAT (glycine C-acetyltransferase)
- GLO1 (glyoxalase I)
- GOLGA2 (golgin A2)
- GOLGB1 (golgin B1)
- GREM2 (gremlin 2, DAN family BMP antagonist)
- GTPBP1 (GTP binding protein 1)
- GZMA (granzyme A)
- HBB (hemoglobin subunit beta)
- HIVEP1 (HIVEP zinc finger 1)
- HSD17B11 (hydroxysteroid 17-beta dehydrogenase 11)
- ID2 (inhibitor of DNA binding 2)
- IGF2BP2 (insulin like growth factor 2 mRNA binding protein 2)
- KANSL1L (KAT8 regulatory NSL complex subunit 1 like)
- KIF5C (kinesin family member 5C)
- MPC2 (mitochondrial pyruvate carrier 2)
- MYO10 (myosin X)
- NEUROG3 (neurogenin 3)
- NNT (nicotinamide nucleotide transhydrogenase)
- NR0B1 (nuclear receptor subfamily 0 group B member 1)
- NR0B2 (nuclear receptor subfamily 0 group B member 2)
- NR3C1 (nuclear receptor subfamily 3 group C member 1)
- POLD4 (DNA polymerase delta 4, accessory subunit)
- POU5F1P4 (POU class 5 homeobox 1 pseudogene 4)
- PPP1R17 (protein phosphatase 1 regulatory subunit 17)
- PTK2B (protein tyrosine kinase 2 beta)
- RECK (reversion inducing cysteine rich protein with kazal motifs)
- RUVBL1 (RuvB like AAA ATPase 1)
- SMC1A (structural maintenance of chromosomes 1A)
- SORBS3 (sorbin and SH3 domain containing 3)
- SYK (spleen associated tyrosine kinase)
- SYNGR3 (synaptogyrin 3)
- TLCD3A (TLC domain containing 3A)
- TMCO1 (transmembrane and coiled-coil domains 1)
- TRAPPC3 (trafficking protein particle complex subunit 3)
- UTP25 (UTP25 small subunit processome component)
- VAV3 (vav guanine nucleotide exchange factor 3)

Down-regulated or lower (63):
ADCY9, ADRA1A, ADRB3, ALDOA, ANKRD12, APOOL, ARHGAP35, ASS1, ATP2A3, BTBD7, CASKIN2, CCL22, CD163, CD68, CD81, CDC14B, CLEC1B, CLUL1, COL6A1, COPS8, COX7B, CPOX, CREBBP, CYLC1, DDX19A,
DNAJB6, DRAM1, ENPP1, FASTKD1, FTSJ1, GMFB, GNAS, HAUS7, HLA-DMA, HSPH1, HTR2C, HTR3A, IGFBP1, IPO13, ITGA2, JMJD7, KCND3, KLHL20, KRT31, LAMP5, LINC01565, LMX1B, MELK, MPP3, NR2E3,
NRG1, PARM1, PPP1CA, PREPL, PUS7L, SMYD3, TBC1D1, TOX, TRAM2, TSR3, ZNF586, ZNF821, ZNF83
